Set: Knockdown Zbtb7A Ntc Control GSE123090 1
Species: Homo sapiens
Database: Enrichr library RNAseq Automatic GEO Signatures Human
Study: GSE123090
Set type: genes differentially expressed between conditions of a GEO RNA-seq study

Up-regulated or higher (250):
KDM5B FRYL STXBP5 AC009133.23 HSP90B1 EHF RP11-603J24.9 NUP205 XPO1 SMCHD1 RP11-701H24.9 SLC30A7 PIK3R1 UBR3 UTRN ARRDC3 RUMY2 FNIP2 IGIP TASOR SDF2L1 RP5-850E9.3 RP11-577H5.5 LRRC37A4P NUFIP2
LCOR OTUD4 CLTC RALGAPB EIF4A1 RLF PRKCE LATS1 SPTLC2 RALGPS2 CENPF VLDLR RANBP2 SELENOI MAPK13 EFNB2 NRSN1 SLC5A3 NBPF14 SLC38A1 GOLGA6L10 ACTG1 SCAF11 CDKL5 ATP11C
PAFAH1B1 HNRNPA0 MPDZ CNOT1 STYX NUDT3 TTC3 TUBA1B LTN1 TNPO1 BDP1 APP DDX23 INO80D CUL5 NSD3 CANX MRPS27 AC010970.2 NIPA1 UBR5 XPNPEP3 DYNLL2 HMGN2 SRSF1
PEG10 ATM SCN7A FRK MT1E RP11-958N24.2 SOCS4 ZNF780A ZC3H11A YTHDC1 TRGV9 DENND11 GTF2A1 ZBTB20 SPDYE6 CCDC18 CSKMT CLCN3 ASPM ROCK2 DCP2 NDRG1 RP11-745O10.4 LPP SLC38A9
PSD3 SLC39A6 PPP1R14BP3 AFF4 AP003419.11 TP53INP1 RIMBP3C CSNK1A1 TUBB4B TGIF2-RAB5IF ESRP1 HMGCS1 RP11-298I3.5 FEM1B SLC17A4 MIPOL1 SPTBN1 CANT1 PLLP EEF1A1P5 NUCKS1 CEP350 ANK3 SESN3 C22orf39
ATP13A3 AC002310.11 ZBED6 AP000769.1 GNAI3 POU2F1 LNPEP RP11-124L9.1 CNOT6L ARHGEF12 SSR3 TDRD1 MSI2 SNRNP200 CLCN5 SLC35F5 KRAS PIK3C2A ITPR1 C2CD2 DIAPH3 ZNF81 DSEL MACF1 PHIP
NHLRC2 SLC7A2 RP11-73M18.2 ABHD2 KIF11 RC3H2 PGAM2 PHLDB2 ATRX ZBTB37 SLC39A7 ANKRD50 DENND4C TOP2B VPS13B UHMK1 PBRM1 ZKSCAN8 KIAA1958 FAM156B BORCS7-ASMT SON RAB11FIP1 CALR R3HDM1
LRBA ACBD7 SMC4 RBSN AR MGAT4C HECTD1 AC004057.1 ZBTB10 RAB11FIP4 LIFR MIB1 AD000091.3 TPR DICER1 CDC27 MMGT1 CTD-2192J16.17 VPS13A FAM47E-STBD1 VPS13C PLCG2 PURB AC136352.3 AKAP13
AFF1 CSRNP3 TOR1AIP2 DST SETD7 DMXL1 RP11-124L9.2 TXNIP ANAPC1 CAND1 ATP11B MAP2 SETX CLOCK TTN RORC USP9X F8A1 TEAD1 H2AJ NF1 HSPA5 DYNC1H1 SFT2D2 PRUNE2
CTD-3074O7.11 ACOX2 TOP2A CRYBG1 PRKDC FRY UGGT1 ACACA ZNF564 NKTR TAOK1 USF3 ADAM9 RP11-162P23.2 RIF1 DSTNP1 MBTPS1 POLR2J2 CBX5 AKAP9 RBBP6 PTAR1 CCND1 CEP55 ITGB1P1

Down-regulated or lower (250):
SAPCD2, ANKRD13A, TMEM250, RPL17, RPS14, TRGC2, MT-ATP6, BBS1, STRN4, LDHB, TBCB, APEH, EIF3B, HMGA1, WSB2, NAP1L1, RNFT2, DUSP2, RABL6, TRIM28, POLR2J3, AC073333.1, STON1-GTF2A1L, YBX1, NR2F6,
CTC-435M10.3, RPS5, BTBD6, ST13, MT-CYB, PHB2, NRARP, RPL23A, A2ML1, RPL13A, RPL7A, GUSBP3, MAN2A2, FASTK, SIM2, EPN3, KRT8, TMEM259, FAM89B, FOLH1, RPL12, NACA, RPS18, EEF1G, BCAM,
RPL10, RPL39, AC011330.5, PLXNA1, MTRNR2L6, SSBP3, SLC25A3, AKAP8L, RPS3A, RPS24, NUPR1, ALAS1, RPL30, RPLP0, RPL9P8, AP2M1, KLK2, BRINP1, NT5M, DUS1L, HSF4, RP11-468E2.1, FTL, RPS19, NME2,
SLC19A1, GIT1, PTOV1, RPS8, CPAMD8, CPLX3, STUM, CAPN1, GABARAP, RAB5IF, VTI1B, NPY, LTAP1, HOXB13, SLC7A6, RPL27A, TMEM238, GNAS, PKD1P1, RPL37, LOC102724560, NFKBIA, GPAA1, RP11-641D5.1, RPL31,
PEBP1, RPL21, DESI1, RPL9, MAZ, RPL3, RPS25, RPL28, COASY, TBC1D3I, RPS27, RPL23, DBI, LCP1, MT-CO1, MTRNR2L11, DALRD3, RPS20, CERS1, RPL37A, MARCKS, RPS26, ZFHX3, EEF1A2, CDC42SE1,
MT-CO3, HDGF, MTRNR2L12, SLU7, MAPKAPK3, RPL4, RP11-958N24.1, RACK1, E2F1, THG1L, RPL7, RPS10, SLC29A2, SIAH2, NBPF9, RPL26, PPIA, CLTA, SIGMAR1, CEBPA, RPS6, RPL34, RPS29, IRAK1, DYNLRB1,
GFUS, AC127070.1, BTF3, RPL19, SSH3, AC013264.1, OBSL1, RNASEH2C, RPL10A, RPL18A, RPS12, MCAM, IKBKB, PLXNB3, COX6B1, MT-CO2, RPL41, AL109923.1, RPL27, STIMATE-MUSTN1, MTRNR2L10, RP11-235E17.2, POLD4, GS1-184P14.2, LRRC37A,
CFL1, RPS15, ILF2, RPLP2, RPL6, MT-ND3, ATP5F1B, PHF19, SCAMP5, UPK3BL1, CLPB, PLA2G4B, RPS27A, BLTP2, THBS1, IGFBP2, RPS23, MTRNR2L4, CAMKV, GPS2, CTD-2192J16.22, MTRNR2L1, TMEM165, TPT1, AMACR,
NPTX1, SLC25A39, H1-4, AC109486.1, AHCY, DDC, EEF1B2, SGSM2, CHPT1, RAB15, CAMK2N1, TMBIM6, AMD1, GNG5, DVL3, LARGE2, CTD-2583A14.9, RPSA, RPL11, ESRRA, COX6A1, FGFRL1, AC006538.4, HGH1, ATP5F1C,
RHPN1, RPS7, SPON2, RPS11, UAP1L1, MAGEH1, PPP1R14B, NDUFB9, RRP1B, RPL29, SLC45A3, COPRS, NAPRT, LTBP3, FASN, RPL5, RPS17, LGMN, RPLP1, HSPA9, RPL36A, MTRNR2L8, RPL35, RCN2, EEF1A1
